Organism: Homo sapiens
Source: Enrichr library LINCS L1000 Chem Pert
Set type: genes differentially expressed after treatment with a drug or compound
Resource: https://clue.io/

Up-regulated or higher (61):
- QPCT (glutaminyl-peptide cyclotransferase)
- CCL8 (C-C motif chemokine ligand 8)
- CLDN10 (claudin 10)
- DUSP4 (dual specificity phosphatase 4)
- BEX1 (brain expressed X-linked 1)
- SLC39A14 (solute carrier family 39 member 14)
- PRR7 (proline rich 7, synaptic)
- RBM6 (RNA binding motif protein 6)
- GSTP1 (glutathione S-transferase pi 1)
- NME4 (NME/NM23 nucleoside diphosphate kinase 4)
- SRPRB (SRP receptor subunit beta)
- RAD9A (RAD9 checkpoint clamp component A)
- SERPINA5 (serpin family A member 5)
- MUC16 (mucin 16, cell surface associated)
- POSTN (periostin)
- SNAP25 (synaptosome associated protein 25)
- SFN (stratifin)
- BHLHE41 (basic helix-loop-helix family member e41)
- OPHN1 (oligophrenin 1)
- FASTKD5 (FASTK mitochondrial RNA regulator 5)
- GRIA2 (glutamate ionotropic receptor AMPA type subunit 2)
- CHGB (chromogranin B)
- CCL13 (C-C motif chemokine ligand 13)
- EIF1AY (eukaryotic translation initiation factor 1A Y-linked)
- TPPP3 (tubulin polymerization promoting protein family member 3)
- SAT1 (spermidine/spermine N1-acetyltransferase 1)
- ENPP2 (ectonucleotide pyrophosphatase/phosphodiesterase 2)
- PPP1R3C (protein phosphatase 1 regulatory subunit 3C)
- SCG5 (secretogranin V)
- COL15A1 (collagen type XV alpha 1 chain)
- SDC2 (syndecan 2)
- CRIP1 (cysteine rich protein 1)
- TFF3 (trefoil factor 3)
- CXCL8 (C-X-C motif chemokine ligand 8)
- FGF9 (fibroblast growth factor 9)
- SLC2A3 (solute carrier family 2 member 3)
- PEG3 (paternally expressed 3)
- DDX3Y (DEAD-box helicase 3 Y-linked)
- CD200 (CD200 molecule)
- HACD2 (3-hydroxyacyl-CoA dehydratase 2)
- PRAME (PRAME nuclear receptor transcriptional regulator)
- CD40 (CD40 molecule)
- FGFR2 (fibroblast growth factor receptor 2)
- NPTX2 (neuronal pentraxin 2)
- CAPN3 (calpain 3)
- FKBP1B (FKBP prolyl isomerase 1B)
- CHGA (chromogranin A)
- FAM162A (family with sequence similarity 162 member A)
- SST (somatostatin)
- RGS4 (regulator of G protein signaling 4)
- GNAS (GNAS complex locus)
- PPID (peptidylprolyl isomerase D)
- RPS11 (ribosomal protein S11)
- UTP14A (UTP14A small subunit processome component)
- KRT19 (keratin 19)
- SUCLG2 (succinate-CoA ligase GDP-forming subunit beta)
- MEF2C (myocyte enhancer factor 2C)
- TMEM45A (transmembrane protein 45A)
- RPS4Y1 (ribosomal protein S4 Y-linked 1)
- SERPINI1 (serpin family I member 1)
- MCF2L (MCF.2 cell line derived transforming sequence like)

Down-regulated or lower (68):
- OPN3 (opsin 3)
- ADRB2 (adrenoceptor beta 2)
- NUSAP1 (nucleolar and spindle associated protein 1)
- CNPY3 (canopy FGF signaling regulator 3)
- PEG10 (paternally expressed 10)
- ATP1B1 (ATPase Na+/K+ transporting subunit beta 1)
- CAMK2N1 (calcium/calmodulin dependent protein kinase II inhibitor 1)
- MAP3K5 (mitogen-activated protein kinase kinase kinase 5)
- MAFB (MAF bZIP transcription factor B)
- LAMA3 (laminin subunit alpha 3)
- KIF14 (kinesin family member 14)
- GPSM2 (G protein signaling modulator 2)
- CDKN1B (cyclin dependent kinase inhibitor 1B)
- HOMER3 (homer scaffold protein 3)
- CAV1 (caveolin 1)
- TFPI (tissue factor pathway inhibitor)
- COL4A5 (collagen type IV alpha 5 chain)
- AURKB (aurora kinase B)
- MKI67 (marker of proliferation Ki-67)
- AURKA (aurora kinase A)
- YKT6 (YKT6 vesicular SNARE protein)
- CENPE (centromere protein E)
- GALNT3 (polypeptide N-acetylgalactosaminyltransferase 3)
- MAN1C1 (mannosidase alpha class 1C member 1)
- EIF5 (eukaryotic translation initiation factor 5)
- KLHL9 (kelch like family member 9)
- DST (dystonin)
- AMIGO2 (adhesion molecule with Ig like domain 2)
- CENPA (centromere protein A)
- SLC25A46 (solute carrier family 25 member 46)
- CITED2 (Cbp/p300 interacting transactivator with ED-rich tail 2)
- CENPF (centromere protein F)
- TSC22D3 (TSC22 domain family member 3)
- TARP (TCR gamma alternate reading frame protein)
- KRT14 (keratin 14)
- FZD7 (frizzled class receptor 7)
- FLRT3 (fibronectin leucine rich transmembrane protein 3)
- CX3CR1 (C-X3-C motif chemokine receptor 1)
- VTCN1 (V-set domain containing T cell activation inhibitor 1)
- SOX4 (SRY-box transcription factor 4)
- SMAD3 (SMAD family member 3)
- DEPP1 (DEPP autophagy regulator 1)
- DLGAP5 (DLG associated protein 5)
- KIF18A (kinesin family member 18A)
- IGFBP6 (insulin like growth factor binding protein 6)
- CKS2 (CDC28 protein kinase regulatory subunit 2)
- CEMIP (cell migration inducing hyaluronidase 1)
- HSPA6 (heat shock protein family A (Hsp70) member 6)
- DENND1B (DENN domain containing 1B)
- PSRC1 (proline and serine rich coiled-coil 1)
- GNLY (granulysin)
- PFKFB3 (6-phosphofructo-2-kinase/fructose-2,6-biphosphatase 3)
- PXDN (peroxidasin)
- PLK1 (polo like kinase 1)
- RIN2 (Ras and Rab interactor 2)
- TOP2A (DNA topoisomerase II alpha)
- PSMD5 (proteasome 26S subunit, non-ATPase 5)
- EGFR (epidermal growth factor receptor)
- DKK1 (dickkopf Wnt signaling pathway inhibitor 1)
- TGFBR2 (transforming growth factor beta receptor 2)
- CDKN1C (cyclin dependent kinase inhibitor 1C)
- TMT1A (thiol methyltransferase 1A)
- ASPM (assembly factor for spindle microtubules)
- NEK2 (NIMA related kinase 2)
- RGS2 (regulator of G protein signaling 2)
- SLC38A2 (solute carrier family 38 member 2)
- CAV2 (caveolin 2)
- PTN (pleiotrophin)

Gene list: LJP006 MCF10A 3H-AZD-5438-0.37
